Organism: Mus musculus
Source: Enrichr library HDSigDB Mouse 2021
Set type: gene signatures collected for Huntington's disease research
Resource: https://www.hdinhd.org/

Genes (292):
Abat Adgrv1 Agt Ahi1 Amigo2 Ankrd34b Ankrd55 Ano1 Ap1s2 Arhgap24 Arhgap36 Arhgap6 Arl10 As3mt Asb4 Atp6v1c2 Avpr1a Baiap3 Best1 Brs3 Cacna2d2 Calcr Cartpt Ccdc180 Cckar
Cd83 Cd99l2 Cdh23 Celf6 Cfap161 Chat Chodl Cnga3 Cngb1 Cntnap4 Col25a1 Col6a3 Col6a5 Crabp1 Cracd Ctxn3 Cxcl5 Ddc Ddo Deup1 Dgkk Dlk1 Dlx6 Dnai2 Doc2b
Dock10 Dock11 Drc12 Drd3 Duox2 Ebf2 Ebf3 Ece2 Ecel1 Elmo1 Enox2 Esr1 Esyt3 Fads2b Fezf1 Fhl1 Fign Fndc9 Foxp2 Frem3 Fstl5 Fut4 Gaa Gabre Gabrg1
Gabrq Gad2 Gal Galnt13 Galr1 Gbx1 Gbx2 Gck Gdpd2 Gfra1 Ghsr Gkap1 Glp1r Glra1 Glra2 Gnrh1 Gpc3 Gpr101 Gpr149 Gpr179 Gpr50 Gprasp1 Gprasp2 Gpx3 Grb10
Grik1 Grk5 Gspt2 Hap1 Hcrtr2 Hibch Hmx3 Hs3st5 Hs6st2 Htr1a Hydin Igsf1 Igsf10 Il1r2 Il31ra Inpp4b Inpp5f Irs4 Isl1 Itfg2 Itih3 Kcnh8 Kcnip1 Kcnj5 Klhl1
Klhl13 Lancl3 Lbhd2 Lhfpl3 Lhfpl5 Lhx1 Lhx5 Lhx6 Lhx8 Lin28b Lrrc75b Lrrc9 Magee2 Magel2 Mc3r Mims2 Minar2 Mme Mrap2 Mthfd2l Mtss1 Myo3b Myo5b Nap1l5 Ncam1
Ndn Ngb Ngfr Nhlh2 Nkx2-1 Nms Nmur2 Nnat Npffr1 Npy2r Nrip2 Nrp2 Nrsn2 Nsun7 Ntrk1 Nts Nynrin Olfm4 Onecut2 Onecut3 Otp Oxt Pard3 Patj Pcbd1
Pcdh11x Pde1c Peg10 Pgm1 Pi16 Pipox Pld5 Pld6 Plppr1 Pnck Pnoc Postn Ppp1r17 Prdm12 Prima1 Prkcd Prkra Prlhr Prmt2 Pwwp3b Qpct Rab27a Rab9b Radx Rarres2
Rasef Rbms3 Rcan3 Rcn1 Rec8 Resp18 Ret Rftn1 Rgs10 Rimkla Rimklb Rit2 Rnf128 Rpn2 Rps6ka6 Rspo4 Rtl9 Rxfp3 Saxo4 Scml4 Scn5a Scn9a Sema4g Sema5a Sema6d
Sfrp5 Shh Sim1 Six3 Six6 Slc10a4 Slc14a2 Slc17a6 Slc17a8 Slc18a2 Slc18a3 Slc27a2 Slc32a1 Slc5a7 Slitrk6 Sln Smim17 Sncaip Sncg Snrpn Sox1 Sparc Spata13 Spock3 Srgap1
Sstr5 St8sia2 Stac Stk32a Stk32b Stk33 Styk1 Syt9 Sytl4 Tacr1 Tacr3 Tcerg1l Tcf7l2 Thsd7b Tmem130 Tmem212 Tmem26 Tmie Togaram2 Traf1 Trmt2b Trpc4 Trpc7 Tspyl2 Ttc12
Tunar Txndc5 Ucn3 Usp11 Usp29 Vat1 Vat1l Vax1 Vit Wdr6 Zcchc12 Zfhx3 Zfp92 Zic1 Zic2 Zic3 Zic4

Gene set: Cortex RNA M24 Module (Darkgrey) PMID26900923
Study: PMID:26900923
